Silenced gene: CHPF2
Species: Homo sapiens
Database: CM4AI KOLF21J CRISPRi Gene Perturbation Atlas, Harmonizome

Up-regulated genes (251):
ABCA4, ABCB1, ABCC6, ABCG5, ABRA, ACADL, ACTG1, ADAM20, ADAM7, ADM, ADORA3, AIPL1, ALDOB, ALOX15, AMDHD1, ANKRD2, ANKRD30B, APIP, ARFGAP2, ARHGAP15, ASCL2, ATP13A4, ATP13A5, ATP1A3, ATP1A4,
ATP2A2, BANP, BCO1, BEAN1, BLM, BTG3, BTG4, C19orf67, C4orf36, C6orf15, CCDC154, CCDC86, CD34, CDHR5, CDKN2B, CDX1, CFAP141, CFAP44, CFAP45, CHI3L2, CHODL, CHRNA2, CLCN1, CLEC14A, CLIC2,
COL19A1, COX6A2, COXFA4L3, CPHXL2, CPNE6, CRYGB, CSNK2A3, CTSD, CYB5R4, CYP24A1, CYP27B1, CYP4F11, CYP4F12, DCTN2, DDX59, DECR2, DLK1, DMRTB1, DNAH12, DPYSL2, DQX1, DRD5, ECM1, EHBP1, ENAH,
ETV3L, EXOC1L, EYA4, EZHIP, FAIM2, FAM151A, FAM186A, FAM216B, FAM228A, FAM90A12, FANCM, FBXO28, FGFBP1, FMOD, FNDC8, G0S2, GALNT15, GALNT5, GALNTL5, GARIN4, GATA2, GCOM1, GDAP1L1, GDF7, GJB4,
GJD4, GMNC, GMPPA, GPR21, GRAP, H2AC6, H2BC21, H3-4, HAS1, HCRT, HIGD2B, HLA-DQA1, HSPB9, HTR1A, HTR4, ICAM5, IDO2, IFNL4, IFT52, IHO1, IL26, IL27, IL4I1, ISL1, ISLR2,
ITGA10, KCNB1, KCNC2, KCNE1, KRI1, KSR2, LAMB4, LBHD2, LCK, LILRB4, LIMS3, LIPN, LKAAEAR1, LMX1B, LOC124900192, LOC124902436, LOC124905976, LRG1, LRRC24, LRRC32, LRRC66, LRRC73, LRRN4, LRRN4CL, LSM8,
LY6G6D, LYZL6, MAB21L2, MAP1LC3C, MEIOSIN, MGAT5, MIA2, MRPL46, MST1, NANOS3, NAPSA, NBPF15, NFILZ, NFYA, NPAP1, NUGGC, NUP62, NYAP2, OR56B2, ORM2, P2RY6, PATZ1, PCDHGC5, PIGP, PIGX,
PKDREJ, PKLR, PLXNB1, PMP2, PNMA8C, POTEI, POU5F1, PPP1R2B, PPP1R3C, PRSS35, PRXL2C, PSMA8, PSORS1C1, PTGER1, PTPN7, QNG1, R3HDML, RAB31, RAD51AP2, RAD51D, RAG1, RHOJ, RIPPLY3, RP1, RPAP2,
RS1, RSRC2, RTN4RL1, S1PR3, SCIMP, SDR16C5, SERPINA11, SHE, SHPK, SLC16A11, SLC6A4, SLC6A7, SLC9C2, SOX30, SP6, SPEF1, SPINK4, SPMIP7, SPMIP9, SPX, SRBD1, ST6GALNAC2, STK39, STMN4, SURF1,
SURF4, SYPL1, TAS2R38, TBC1D26, TENM4, TEX29, TIMP1, TMEM238L, TMEM89, TMPRSS4, TNFRSF10D, TRIM55, TSSK4, TUG1, TYRO3, USH1G, WDR5, XG, YJU2B, ZC3H11D, ZDHHC4, ZNF3, ZNF575, ZNF585B, ZNF705D,
ZNF853
